Organism: Homo sapiens
Source: Harmonizome dataset LINCS L1000 CMAP Chemical Perturbation Consensus Signatures
Set type: small molecule perturbation
Association: gene-small molecule associations by differential expression of gene following small molecule perturbation
Measurement: gene expression by L1000 assay

Increased expression (38):
- PTK2 (protein tyrosine kinase 2)
- OR10J1 (olfactory receptor family 10 subfamily J member 1)
- COLEC10 (collectin subfamily member 10)
- MKNK1 (MAPK interacting serine/threonine kinase 1)
- PSMD9 (proteasome 26S subunit, non-ATPase 9)
- CYP27B1 (cytochrome P450 family 27 subfamily B member 1)
- CPA2 (carboxypeptidase A2)
- CSF1R (colony stimulating factor 1 receptor)
- STAT5B (signal transducer and activator of transcription 5B)
- SEC14L4 (SEC14 like lipid binding 4)
- ENOSF1 (enolase superfamily member 1)
- SCTR (secretin receptor)
- MAP3K7CL (MAP3K7 C-terminal like)
- XIAP (X-linked inhibitor of apoptosis)
- NR1H3 (nuclear receptor subfamily 1 group H member 3)
- TXNL4B (thioredoxin like 4B)
- DSCR4 (Down syndrome critical region 4)
- CDC20 (cell division cycle 20)
- LIMS1 (LIM zinc finger domain containing 1)
- STAG3 (STAG3 cohesin complex component)
- POLR1C (RNA polymerase I and III subunit C)
- CD40 (CD40 molecule)
- YIF1B (Yip1 interacting factor homolog B, membrane trafficking protein)
- LYZL6 (lysozyme like 6)
- NUDT7 (nudix hydrolase 7)
- DSE (dermatan sulfate epimerase)
- NUP62 (nucleoporin 62)
- NHLH1 (nescient helix-loop-helix 1)
- NKX3-2 (NK3 homeobox 2)
- NAB1 (NGFI-A binding protein 1)
- TJAP1 (tight junction associated protein 1)
- APOL2 (apolipoprotein L2)
- LHFPL2 (LHFPL tetraspan subfamily member 2)
- CCT8 (chaperonin containing TCP1 subunit 8)
- KIAA1614 (KIAA1614)
- CD163 (CD163 molecule)
- P2RY6 (pyrimidinergic receptor P2Y6)
- BZW2 (basic leucine zipper and W2 domains 2)

Decreased expression (59):
RPS4Y1, GNAI1, MRPS2, TRPV2, MTNR1A, ARHGEF9, KCNK2, ZNF750, DIDO1, ARHGEF4, SPATA31F2P, CCDC181, SLC44A1, SLURP1, EPHX3, SKI, EML1, ZNF350, EIF1AY, EPS15L1, PCDHB3, LOC202181, TTC39A, CYFIP2, ZNF208,
RACK1, GALNT11, TTLL1, BTBD7, KIF21B, NLGN4Y, SH3BP5, PPP1R16B, CEP15, STEAP1B, ZNF185, ELP1, SLC22A2, DAXX, SLC12A1, DZANK1, ZNF682, SLC13A1, BBOX1, ECPAS, BEND5, DZIP1, PTN, CEACAM7, BSPRY,
IFNA2, HACL2, CTC1, RNF144A, IQSEC1, MRPL36, LY6D, CAST, ADARB2

Gene set: BRD-K75772012
